Organism: Homo sapiens
Source: Harmonizome dataset LINCS L1000 CMAP Signatures of Differentially Expressed Genes for Small Molecules
Set type: small molecule perturbation
Association: gene-small molecule associations by differential expression of gene following small molecule perturbation
Measurement: gene expression by L1000 assay

Increased expression (89):
- TFPI (tissue factor pathway inhibitor)
- NPTX2 (neuronal pentraxin 2)
- FOSL1 (FOS like 1, AP-1 transcription factor subunit)
- DDIT4 (DNA damage inducible transcript 4)
- ATF3 (activating transcription factor 3)
- HSPA1A (heat shock protein family A (Hsp70) member 1A)
- GATAD1 (GATA zinc finger domain containing 1)
- HSPA6 (heat shock protein family A (Hsp70) member 6)
- DDIT3 (DNA damage inducible transcript 3)
- EFEMP1 (EGF-like fibulin extracellular matrix protein 1)
- SERPINE1 (serpin family E member 1)
- ME1 (malic enzyme 1)
- KRT5 (keratin 5)
- NIBAN1 (niban apoptosis regulator 1)
- IL10RA (interleukin 10 receptor subunit alpha)
- PKP1 (plakophilin 1)
- TRDV3 (T cell receptor delta variable 3)
- MT1M (metallothionein 1M)
- RCBTB2 (RCC1 and BTB domain containing protein 2)
- CYTIP (cytohesin 1 interacting protein)
- CD163 (CD163 molecule)
- DNAJB1 (DnaJ heat shock protein family (Hsp40) member B1)
- FLRT2 (fibronectin leucine rich transmembrane protein 2)
- GATA6 (GATA binding protein 6)
- VWF (von Willebrand factor)
- CD52 (CD52 molecule)
- HTATIP2 (HIV-1 Tat interactive protein 2)
- SFTPB (surfactant protein B)
- UPP1 (uridine phosphorylase 1)
- STAR (steroidogenic acute regulatory protein)
- SERTAD2 (SERTA domain containing 2)
- S100A14 (S100 calcium binding protein A14)
- DNAJB2 (DnaJ heat shock protein family (Hsp40) member B2)
- SLC7A11 (solute carrier family 7 member 11)
- KRT13 (keratin 13)
- JCHAIN (joining chain of multimeric IgA and IgM)
- TTN (titin)
- HSPH1 (heat shock protein family H (Hsp110) member 1)
- RGCC (regulator of cell cycle)
- NR0B1 (nuclear receptor subfamily 0 group B member 1)
- BAG3 (BAG cochaperone 3)
- PPFIBP1 (PPFIB scaffold protein 1)
- PDGFRA (platelet derived growth factor receptor alpha)
- SPRR3 (small proline rich protein 3)
- CD55 (CD55 molecule (Cromer blood group))
- DSC2 (desmocollin 2)
- TPK1 (thiamin pyrophosphokinase 1)
- MS4A4A (membrane spanning 4-domains A4A)
- PHLDA1 (pleckstrin homology like domain family A member 1)
- SLC3A2 (solute carrier family 3 member 2)
- ZFPM2 (zinc finger protein, FOG family member 2)
- S100A9 (S100 calcium binding protein A9)
- HSP90AB1 (heat shock protein 90 alpha family class B member 1)
- IGFBP5 (insulin like growth factor binding protein 5)
- S100A8 (S100 calcium binding protein A8)
- CSTA (cystatin A)
- CREB3L2 (cAMP responsive element binding protein 3 like 2)
- SPINT2 (serine peptidase inhibitor, Kunitz type 2)
- KYNU (kynureninase)
- HMOX1 (heme oxygenase 1)
- ABHD4 (abhydrolase domain containing 4, N-acyl phospholipase B)
- CHIC2 (cysteine rich hydrophobic domain 2)
- NAMPT (nicotinamide phosphoribosyltransferase)
- 1060P11.3
- LY96 (lymphocyte antigen 96)
- CEP15 (centrosomal protein 15)
- DENND1B (DENN domain containing 1B)
- TGFA (transforming growth factor alpha)
- PBX3 (PBX homeobox 3)
- IFI16 (interferon gamma inducible protein 16)
- P4HA2 (prolyl 4-hydroxylase subunit alpha 2)
- KRT6B (keratin 6B)
- ASNS (asparagine synthetase (glutamine-hydrolyzing))
- CFD (complement factor D)
- SFN (stratifin)
- KRT6A (keratin 6A)
- JUN (Jun proto-oncogene, AP-1 transcription factor subunit)
- MDFIC (MyoD family inhibitor domain containing)
- PDGFC (platelet derived growth factor C)
- PEA15 (proliferation and apoptosis adaptor protein 15)
- CAV2 (caveolin 2)
- PAPSS2 (3'-phosphoadenosine 5'-phosphosulfate synthase 2)
- MAFB (MAF bZIP transcription factor B)
- MARCHF1 (membrane associated ring-CH-type finger 1)
- NMRK1 (nicotinamide riboside kinase 1)
- CNOT4 (CCR4-NOT transcription complex subunit 4)
- OPN3 (opsin 3)
- CAPN2 (calpain 2)
- MBNL2 (muscleblind like splicing regulator 2)

Decreased expression (60):
- TBC1D16 (TBC1 domain family member 16)
- MGLL (monoglyceride lipase)
- CDR2L (cerebellar degeneration related protein 2 like)
- FN1 (fibronectin 1)
- GRIA2 (glutamate ionotropic receptor AMPA type subunit 2)
- KANK2 (KN motif and ankyrin repeat domains 2)
- PSMB8 (proteasome 20S subunit beta 8)
- COL1A2 (collagen type I alpha 2 chain)
- GSTM3 (glutathione S-transferase mu 3)
- FOLR1 (folate receptor alpha)
- COL3A1 (collagen type III alpha 1 chain)
- HLA-F (major histocompatibility complex, class I, F)
- AURKA (aurora kinase A)
- MMP9 (matrix metallopeptidase 9)
- CDK1 (cyclin dependent kinase 1)
- MSH6 (mutS homolog 6)
- TLCD3A (TLC domain containing 3A)
- PTCH1 (patched 1)
- PCGF2 (polycomb group ring finger 2)
- MLEC (malectin)
- TUBB (tubulin beta class I)
- ERBB3 (erb-b2 receptor tyrosine kinase 3)
- PCNA (proliferating cell nuclear antigen)
- LGR5 (leucine rich repeat containing G protein-coupled receptor 5)
- KIF2C (kinesin family member 2C)
- TXNDC9 (thioredoxin domain containing 9)
- RELN (reelin)
- THBS1 (thrombospondin 1)
- CEBPA (CCAAT enhancer binding protein alpha)
- ATP6V0E1 (ATPase H+ transporting V0 subunit e1)
- NR2F1 (nuclear receptor subfamily 2 group F member 1)
- BTBD3 (BTB domain containing 3)
- PCCB (propionyl-CoA carboxylase subunit beta)
- PIP4K2B (phosphatidylinositol-5-phosphate 4-kinase type 2 beta)
- CCND1 (cyclin D1)
- RPS6KA1 (ribosomal protein S6 kinase A1)
- PEBP1 (phosphatidylethanolamine binding protein 1)
- TNS3 (tensin 3)
- PDHB (pyruvate dehydrogenase E1 subunit beta)
- HMGCS2 (3-hydroxy-3-methylglutaryl-CoA synthase 2)
- CXCL9 (C-X-C motif chemokine ligand 9)
- NREP (neuronal regeneration related protein)
- ADH5 (alcohol dehydrogenase 5 (class III), chi polypeptide)
- ADH1B (alcohol dehydrogenase 1B (class I), beta polypeptide)
- TGFBR2 (transforming growth factor beta receptor 2)
- HLA-B (major histocompatibility complex, class I, B)
- DACH1 (dachshund family transcription factor 1)
- SEMA4C (semaphorin 4C)
- RPS11 (ribosomal protein S11)
- KANK1 (KN motif and ankyrin repeat domains 1)
- CCNF (cyclin F)
- LAMC1 (laminin subunit gamma 1)
- RBP4 (retinol binding protein 4)
- IL6ST (interleukin 6 cytokine family signal transducer)
- HLTF (helicase like transcription factor)
- GDPD5 (glycerophosphodiester phosphodiesterase domain containing 5)
- MARCKSL1 (MARCKS like 1)
- ERBB2 (erb-b2 receptor tyrosine kinase 2)
- POGLUT1 (protein O-glucosyltransferase 1)
- SOX4 (SRY-box transcription factor 4)

Gene list: BRD-K28366633_-666_HEPG2_6.0_h_10.0_um
